TET1 KD MOUSE GSE26900 CREEDSID GENE 2146 UP
Mus musculus (genes given as human orthologs), ChEA3 benchmark signatures

Content: genes that go up after a single transcription factor is knocked out, knocked down or overexpressed (GEO study)

Genes (267):
ACADM ACLY ACOT1 ACP6 ADAT2 AK4 ALDH2 ALDOA ANAPC5 ANP32A ARIH2 ARL6IP1 ARL6IP4 ATP1A1 ATP1B1 ATP5F1B ATP5F1C ATP5MC3 ATP5MF BAG1 BICRAL BTF3 BUB1B CAPN5 CASTOR1
CCND3 CCT4 CD164 CD81 CD9 CDC5L CDCA3 CDCA8 CENPA CENPT CENPV CGGBP1 CHCHD10 CLDN4 COX4I1 COX5A COX6A1 COX6C COX7A1 COX7A2L COXFA4 CSNK1E CSRNP2 CSRP2 CTNNA1
CYP2S1 DAP3 DNAJC6 DPM3 DUSP1 ECHDC2 EEF1A1 EEF1G EGR1 EI24 EIF2B5 EIF2S2 EIF3F EIF3L EIF4A2 EIF4E2 ELOVL5 ENO1 ERP29 ESCO2 ESRRB ETFA ETFB FABP3 FAM114A2
FAM162A FOS GAK GALK1 GAPDH GFPT2 GGNBP2 GJB3 GLG1 GM2A GPX4 GRB7 GRSF1 GSTA4 H2AC12 H2AC13 H2AC15 H2AX H3-3B HEBP1 HIGD2A HJURP HSD17B4 HSP90AB1 HSPB1
IDH3G IFITM2 IGF2BP2 IGFBP2 IMPDH2 ITPK1 IVNS1ABP KDELR3 KIF23 KIT KLF2 KLF4 KLF5 KLF9 KNTC1 LAMA1 LAMP1 LAPTM5 LDB1 LDHA LGALS3 LLGL2 LRRC34 LSM4 MACROH2A1
MFGE8 MGARP MIX23 MRPL23 MRPL28 MTA3 MYBL2 NANOG NDRG1 NDUFA10 NDUFA13 NDUFA6 NDUFA7 NDUFA9 NDUFAB1 NDUFB3 NDUFB6 NDUFB8 NDUFS7 NDUFV2 NFYB NHERF1 NME4 NOC2L NRM
NUPR1 OAT OMA1 OOEP PABPC4 PARK7 PARP1 PBK PDGFA PFDN2 PFKL PGK1 PGM2 PHC1 PI4KA PIGQ PIGX PIM3 PKM PLEKHA2 POLD2 POLDIP2 POLR1H POLR2F POU5F1
PPIA PPIC PRC1 PRR13 PSAP PSMD4 PSME4 PTTG1IP RAB15 RAB25 RDM1 RPL12 RPL18 RPL19 RPL22 RPL26 RPL27A RPL28 RPL32 RPL36A RPL38 RPLP1 RPN2 RPP25 RPS10
RPS12 RPS13 RPS14 RPS16 RPS21 RPS25 RPS26 RPS29 RPS4X RPS5 RPS6 RUVBL2 SCAMP1 SDR39U1 SENP3 SEPTIN2 SFRP1 SFXN1 SGO2 SLC2A1 SLC2A3 SLC52A3 SLC6A8 SOD2 SORL1
SPINT1 SRSF5 STRAP STXBP2 SUZ12 TAGLN2 TALDO1 TBX3 TCL1A TCP1 TFAP2C TFCP2L1 TGM2 THOC7 THYN1 TMEM14C TMEM184B TMEM200B TOP2A TPD52 TRAP1 TUBA1B TUBB2B TUBB4B UBA52
UBE2O UCK2 ULK1 UPP1 UQCRC1 UQCRC2 URAHP UTF1 VDAC1 VDAC3 VPS28 WDR5 WSB1 ZFHX2 ZFP36L1 ZFP42 ZFYVE21
